Screen: Increased/decreased resistance to virus in A549-ACE2, Virus: SARS-CoV-2 (isolate USA-WA1/2020) 1.0 MOI
Species: Homo sapiens
Database: BioGRID ORCS
Description: A targeted CRISPR/Cas9 screen was carried out in A549-ACE2 cells knocked out for 1905 potential interferon stimulated genes (ISGs) to identify ISGs that modulate viral replication in cells infected with SARS-CoV-2.  Genes significantly enriched  in infected cells represent antiviral genes  and depleted ones represent proviral genes.
Cells: A549-ACE2 (Lung Cancer Cell Line)
Setup: Virus Exposure, 24 Hours, Virus: SARS-CoV-2 (isolate USA-WA1/2020) 1.0 MOI
Phenotype: response to virus
Library: CRISPRn  Targeted 1905 Interferon Stimulated Genes (ISGs) (Emerman, 2018) (CRISPRn, knockout, Cas9)
Format: Pool, positive and negative selection
Genes scored: 2105
Analysis: MaGeCK
Hit criterion: Score.1 (Log2FC) < 0.0 AND Score.2 (FDR) < 0.05 OR Score.1 (Log2FC) > 0.0 AND Score.3 (FDR) < 0.05
Study: Mac Kain A (2022), PMID 35508460

Hits (9):
- CTSL (cathepsin L): Log2FC -0.456
- ISG15 (ISG15 ubiquitin like modifier): Log2FC -0.627
- USP18 (ubiquitin specific peptidase 18): Log2FC -0.602
- COMMD3 (COMM domain containing 3): Log2FC -0.413
- IFNAR1 (interferon alpha and beta receptor subunit 1): Log2FC 0.348
- STAT1 (signal transducer and activator of transcription 1): Log2FC 0.438
- IFI6 (interferon alpha inducible protein 6): Log2FC 0.651
- STAT2 (signal transducer and activator of transcription 2): Log2FC 0.678
- LY6E (lymphocyte antigen 6 family member E): Log2FC 0.808
